Organism: Homo sapiens
Source: Harmonizome dataset CM4AI KOLF21J CRISPRi Gene Perturbation Atlas
Set type: gene perturbation
Association: gene-gene perturbation associations by differential expression of gene A following perturbation of gene B
Measurement: gene expression by RNA-seq

Increased expression (451):
PCYOX1L, CACNA1H, ZNF74, LEMD1, GK, SOCS5, TMEM266, CD226, SNAPIN, H4C11, EHHADH, IL18BP, C4orf33, KITLG, TRAPPC2B, RAPGEF4, RIPPLY3, CXCL5, IQCC, CHAC1, MYO15A, C1QL1, FUT1, GPER1, HTRA1,
MARS2, COL6A3, LEFTY2, WDR31, SPIB, H3C12, DCUN1D1, SLC2A10, SPDYE12, H2BC18, ZNF263, CHMP7, SLC43A1, DPM3, ZNF691, NUDT13, SPACA9, RAPGEF3, PVALB, HPSE2, LRRC45, CCDC33, TMEM107, MOB1A, NCF2,
MICALL2, CPT1B, C1orf226, LIX1L, CLEC19A, RUNDC3A, USP27X, MAP7D2, SCN2A, ZNF501, CEMP1, PDE6A, SOX7, ZNF287, LDHD, PAPLN, N4BP2, CYTIP, LACC1, SERPINE3, TM4SF1, PLXDC1, EPAS1, RAB1A, DCBLD1,
PCDHB9, THAP3, PIGO, CDKN2D, PDE7B, CR1, KIAA2012, PARP16, CA10, GLRA3, C19orf25, CACNB3, ZNF557, ZNF555, FBXL16, ASPSCR1, HLA-DRB1, GPRIN1, SPINK13, IGFBP6, YY2, PLK3, ATP8B4, RLN1, CPB2,
SENP8, SNPH, MRM1, COL8A2, ZNF44, TNFAIP8L2-SCNM1, EPHX1, ARHGAP30, CORT, OSBPL7, CACNG5, KDM6B, GNG13, HAS2, CXCL3, MKX, SLC5A12, H2BC10, REN, TRIM72, MYOM1, FCRL5, SHC2, DOK4, DUSP1,
ZNF226, MGAT4A, CCER1, CAPN6, CLDN15, C1orf74, LRRC75B, PCDHGA9, BTBD8, POM121L2, STX1B, ARMC3, TMEM196, SHROOM1, VASN, RPL29, TRIM32, DNAJC30, DECR2, SLC2A9, TBC1D30, ITPRID2, NIBAN3, PWWP3B, MUCL3,
H2AC11, H2AC7, ALKAL2, LINC02798, MTNAP1, KIF1C-AS1, SLC67A1, CATSPERT, KRABD3, MARCHF11, UPK3BL1, H1-2, TRMO, ATPSCKMT, LRRC51, CFAP77, POU2AF3, PIERCE2, AJM1, BRME1, MARCHF9, SLC61A1, GPR3, LCA5, SLC25A18,
FOSL1, INO80B, ZSWIM1, CD44, SH3PXD2B, ATP12A, HCN2, MORF4L1, IRF9, APC2, SWT1, OVGP1, LTC4S, DZANK1, TRANK1, ZNF597, DNAI1, E2F8, CCDC81, NSG2, INAFM1, GDF15, RPH3AL, GDF3, HCFC2,
PCSK1N, FBXO24, IQGAP3, MROH5, MYB, LSM11, LAMA3, IMPG2, NOXA1, DNAL4, PGF, ARHGEF33, CFTR, C1QTNF6, PRR16, PSME1, OPLAH, CNTFR, CASKIN2, BCDIN3D, RAB32, CYP27A1, GEM, RANBP3L, SNX33,
CLEC4G, CREG2, TAC4, IL20RA, JAK3, PCP2, TBC1D12, LIMCH1, HCLS1, CRHR1, DCDC2B, TP53I11, P2RX4, NANOGP8, SEC14L5, SEC14L4, ISL1, DSC3, MAPK3, PLEKHN1, ANKRD61, CXCR6, GALK1, LRRC43, PWWP2B,
PDCL2, TMCC2, ZGPAT, APOM, STAB2, NCR3LG1, JMJD6, CLC, ZNF7, CLIC6, BTNL9, ADGRA2, SIT1, ZNF546, CERS3, GP2, MAN2A2, DNAH10, ERICH2, PNP, DES, ITGA9, PACRG, PCSK2, CNRIP1,
BPNT1, KLHDC4, ASXL3, SPATA12, CLUL1, DHRS11, KCTD18, PLA2G6, SMPD2, SLC17A6, TMEM200B, RAD9B, RAD9A, SPG21, EIF4E1B, LPCAT2, GOLGA8T, FCER1G, SLC18A2, ZNF835, SLC25A34, C3orf62, DYNLT3, RNF207, LRRC3,
EPHA6, COL9A1, APOBEC2, VSTM5, TOM1L2, MOB3C, GLTP, TSPYL5, RPGRIP1, NFKBID, CFAP126, RMND1, CDH22, CSDC2, IFI30, PLCD3, CLEC4A, WWP2, ACOT13, SVOPL, CFAP44, NBPF3, ZNF736, IFITM10, ZNF165,
DNAH7, C17orf78, SIAE, WNT5A, TXK, MYOZ1, EPPK1, ANPEP, MSANTD1, TTC32, COL5A3, TRPM6, TRPM2, PORCN, REEP6, MYCBPAP, NUP133, C17orf100, PM20D1, SLCO1C1, CD101, ZBBX, TFCP2L1, OLFML2B, CNTN2,
HACD4, TIE1, DCLRE1B, MYL3, SNTG1, GRPR, GYS2, TCEAL5, CCDC86, SMCO2, NPC1L1, ACADS, KAT2B, EYA2, MAFF, HIGD1B, DYRK3, ELL3, MICA, FAM81B, SP8, PEX11A, KANK3, PICK1, VEGFC,
PRAM1, ZXDB, ACKR3, MGAT5B, PAQR6, GREB1L, FITM2, C19orf84, WDR47, KMO, RASGEF1C, SPATA32, DCAF17, NR2E3, MSTO1, HSF5, ACSM3, KIF26B, TRMT61B, ATXN3, MAP3K4, ZMYND8, AAR2, YWHAZ, XIAP,
FAM53C, ARIH1, NDUFA2, PPP1R16B, ATP6AP2, ACTR6, CADM2, GEMIN8, MRPS18A, CMTR1, ORC1, FBXL7, TERF1, ZFP82, TBCEL, LRRFIP1, SEMA4C, PLOD2, FIG4, ELL, EMC9, TCTN1, ATP1B2, SLC35F3, PUM3,
DKC1, BUB3, IGDCC3, MAN2A1, AIFM1, RNFT2, PARP14, IAH1, CNN2, MRPL2, HTR1F, ACTN3, EPG5, PSPC1, TMEM179B, VSIG10, NDUFS8, SCFD2, ELAVL1, NIPBL, LARP4, FANCA, MAGOHB, CDK14, ITGB3BP,
NUDT1

Decreased expression (256):
COX15 CTBP1 RFTN1 SLC25A37 R3HDM4 FEZ2 SCRN3 INTS8 RNF185 GRWD1 METAP1D CAB39 RAB12 GNGT1 UCK1 RNF139 CD99L2 NPY1R CHRAC1 SPATA33 TRIM14 HRH2 YIPF5 PLAAT1 URGCP
APMAP GLCE ZBTB41 TERT TOB1 PQBP1 EML2 SLC15A3 MED19 RABL2B EPHX2 MEF2D COL16A1 FBXO3 SEMA5B REPIN1 MPI GALC AFTPH RNF31 CDK5R1 NLRX1 ST8SIA5 VKORC1 HIGD1A
ACAT2 COLQ CA8 SUSD3 RGL2 TNFRSF8 ZSCAN29 ZNF618 TDRKH DAB2IP GTPBP1 YJEFN3 PRPF18 VCF2 CADM4 GTF2IRD2 GRID1 TMPRSS9 C3orf38 PILRB ZBTB25 PDIK1L ZNF687 AK7 GPX4
ARMH1 KICS2 RIPOR3 MACIR ADA2 RADX RTL8B MMUT CPS1 FAM217A ZNF460 PAK1IP1 SDHAF1 HMGXB4 ARHGEF1 USP20 EXO1 TRIM35 PCDHB3 SMUG1 SOX15 COX4I1 ATG2A SLC9A7 SSBP2
FAM124B SLC25A14 RRAGB SLFN12 RAB42 IFI27L2 DPF1 CASP2 MPV17L PBXIP1 B4GAT1 FZD4 TBCC PHYHD1 FXR1 CTSH FGF11 TYMP CEP170 NAPRT ADGRD2 ASAH1 NKIRAS2 PIK3R5 TM9SF1
S100A16 EPOR PCYT2 GLRX2 WDR45 SLC6A15 DCAF5 ACADSB HESX1 PTGR2 EFHC2 NAIF1 GAL3ST3 PCDHA12 POFUT4 MORN1 MRPL42 ARL6IP6 PLCE1 NPIPB5 KLHL21 KLHL22 SIPA1L2 CREB3 LPL
ZNF418 SNX18 CTDSP1 TESC PPP1R13L NACC1 MED8 LYAR MTCP1 CPT2 M6PR THRB KCTD17 POMT2 AGBL2 SYS1 EAF1 DNAJB5 PPFIA4 PPP1R36 TMSB15B ZNF384 BAP1 BUB1B ARPC5L
PPDPF DBR1 CCHCR1 SLC2A4RG INSIG2 TMUB2 COL13A1 FDX2 INSC H2AC21 SLC1A4 YTHDC1 NEXN PXK EPHB6 TAF5L RAB40C SLC25A40 RAB25 ACSF3 ASL RSPO4 CCDC3 LDOC1 SLC9C1
HAUS2 DISP1 RUVBL2 CPAP HLCS SERGEF MDFIC ABCE1 PRKAR1A PIBF1 TOR1AIP1 PLK4 FAM221A DHTKD1 NOS1AP PDZD8 G6PC3 LSG1 GABARAPL2 ZNF622 CPLX2 GRK5 IFT88 H2AJ TFB1M
TLN1 UST TRIO RPS13 SHISA5 GPR137C SPAG16 OGFOD1 PPM1E PPL ZNF213 GZF1 EPHA7 C8orf82 POLR2F SMAD2 PCNX1 MAP3K7 CADPS2 PPP4R3A CTNNA2 PSEN1 RBMXL1 ANTXR1 LRIG1
ADGRL3 PRRC2B OIP5 CKS2 ETV4 CHSY3

Gene set: UFD1
